Organism: Homo sapiens
Source: Harmonizome dataset CM4AI KOLF21J CRISPRi Gene Perturbation Atlas
Set type: gene perturbation
Association: gene-gene perturbation associations by differential expression of gene A following perturbation of gene B
Measurement: gene expression by RNA-seq

Increased expression (240):
BTN1A1, CSMD3, SULT1A4, GDNF, XCL1, ASB12, SCNN1G, SSTR4, MFAP5, TCAF2, SLC9C2, KCNJ9, OR2J2, FFAR4, CD276, PPBP, NANOS3, CD209, PRELP, MGAM2, PRODH2, SOX18, TNFSF15, LRRC56, SPRR1B,
FAM221B, ETV7, ETV2, NMUR2, HES2, STAP1, CNDP1, FGF3, BTBD19, SMCO3, HRG, RPEL1, ASGR2, LGALS2, ARSI, ZNF556, GMFG, OR1L6, KCNE4, ANKK1, SPDYE11, S100A1, ZNF446, ATOH8, SPDEF,
EPCIP, SPATS1, GIPC3, GBP4, GBP1, ZNF726, TMPRSS4, SMPX, LY6H, ZNF705D, DYNAP, STYXL2, ASDURF, PLPP4, SMIM32, FAM240A, LRRC8C-DT, C1orf232, ACP7, STPG3, H2BW1, CATSPERZ, GARIN1A, SPATA46, WNT9B,
MFRP, RAET1E, KLHL34, PIGZ, SCPPPQ1, FOLR1, MYBPHL, FGF21, UCN, ADGRE3, NPPB, FPR1, RGS9BP, LIPJ, CCR9, C1QL2, PDZK1IP1, NR1I3, MEOX1, ERVFRD-1, CLDN2, PCDHA8, SLC35D3, SLFN14, ZNF208,
HTR2A, C2orf66, CAMK2B, PRM1, GOLGA6A, CYS1, LMOD3, TEKT2, KLK11, CYP24A1, LRRIQ3, CPSF4L, CXCR6, CABP7, IL17REL, ISL2, AKR1B15, RSAD2, POF1B, TESPA1, TNR, THTPA, KLK2, HLA-DOB, CTXN3,
CAPSL, GPR150, POU4F1, CITED1, SERPINB8, PCDHAC2, LAMB3, ADRA2A, ZNF831, OR13G1, SH2D1B, PSG9, KCNV1, CFAP61, TF, ZC3H12D, VAV1, NR5A1, GPR61, PRTN3, SLC6A20, KCNK4, CHAD, FITM1, FZD1,
C5orf46, CD101, ABCA13, NPIPA8, ANXA8, PPEF2, LYZL1, ARGFX, RHAG, CLCNKA, CALML6, PDCD1, WFDC11, RHOJ, OR2H2, MAGEB17, PRSS53, CD34, PRG2, SLFN12L, PSD2, DMTN, IRX1, VPS18, PARP15,
INHBC, SLC22A8, KIAA1755, SEMA4F, ZNF774, H4C2, IFNAR2, SPINK1, TICAM1, SCYL2, ANAPC13, CDK13, NLK, F2RL2, ST6GALNAC4, SCAPER, FBXO17, PPP1R42, PSMD11, INPP5E, DDX6, KCNK13, TPTE2, COX15, KAT14,
ECT2, SLC6A15, DEPDC5, SERINC2, PHYHIPL, TRA2B, RPS19BP1, PEX39, SRSF9, H2AC11, SCAF8, C10orf67, HEPHL1, DRP2, CYP7B1, TMEM67, ZSWIM7, TUBB4B, GOLPH3L, CHCHD7, UBE3B, THADA, KIF21A, COMT, DOCK8,
STOX1, FAM20C, KPNA2, DGKK, PCLAF, C19orf25, ALG14, NUP62CL, GTPBP8, ANAPC10, MOV10, PARVB, CPEB1, PPP1R1A, RABGGTA

Decreased expression (120):
- PADI1 (peptidyl arginine deiminase 1)
- HSD17B13 (hydroxysteroid 17-beta dehydrogenase 13)
- SLC6A1 (solute carrier family 6 member 1)
- KCNS1 (potassium voltage-gated channel modifier subfamily S member 1)
- CYP3A4 (cytochrome P450 family 3 subfamily A member 4)
- NPNT (nephronectin)
- F10 (coagulation factor X)
- CD36 (CD36 molecule (CD36 blood group))
- KCTD21 (potassium channel tetramerization domain containing 21)
- ABCC9 (ATP binding cassette subfamily C member 9)
- KIF19 (kinesin family member 19)
- P2RY8 (P2Y receptor family member 8)
- FOXO6 (forkhead box O6)
- USH2A (usherin)
- ZNF471 (zinc finger protein 471)
- SLC22A14 (solute carrier family 22 member 14)
- UPK3A (uroplakin 3A)
- ACOT1 (acyl-CoA thioesterase 1)
- ABCG8 (ATP binding cassette subfamily G member 8)
- EBI3 (Epstein-Barr virus induced 3)
- PDF (peptide deformylase, mitochondrial)
- MSMP (microseminoprotein, prostate associated)
- CYP2A13 (cytochrome P450 family 2 subfamily A member 13)
- ROPN1B (rhophilin associated tail protein 1B)
- LRRC61 (leucine rich repeat containing 61)
- PLA2G2C (phospholipase A2 group IIC)
- TEX46 (testis expressed 46)
- C10orf105 (chromosome 10 open reading frame 105)
- CFAP276 (cilia and flagella associated protein 276)
- CYP26A1 (cytochrome P450 family 26 subfamily A member 1)
- TMEM31 (transmembrane protein 31)
- C6orf58 (chromosome 6 open reading frame 58)
- PGA5 (pepsinogen A5)
- NPAP1 (nuclear pore associated protein 1)
- SIAH3 (siah E3 ubiquitin protein ligase family member 3)
- ERN2 (endoplasmic reticulum to nucleus signaling 2)
- CALR3 (calreticulin 3)
- CDO1 (cysteine dioxygenase type 1)
- STX19 (syntaxin 19)
- IGSF21 (immunoglobin superfamily member 21)
- CNGA4 (cyclic nucleotide gated channel subunit alpha 4)
- BTBD18 (BTB domain containing 18)
- H4C3 (H4 clustered histone 3)
- C17orf67 (chromosome 17 open reading frame 67)
- NUP35 (nucleoporin 35)
- DDX56 (DEAD-box helicase 56)
- SAMD14 (sterile alpha motif domain containing 14)
- PEMT (phosphatidylethanolamine N-methyltransferase)
- RAB15 (RAB15, member RAS oncogene family)
- SHROOM1 (shroom family member 1)
- UNC13A (unc-13 homolog A)
- GLRX2 (glutaredoxin 2)
- PGD (phosphogluconate dehydrogenase)
- GHR (growth hormone receptor)
- KCNAB2 (potassium voltage-gated channel subfamily A regulatory beta subunit 2)
- PPP1R12B (protein phosphatase 1 regulatory subunit 12B)
- ABI3BP (ABI family member 3 binding protein)
- ASS1 (argininosuccinate synthase 1)
- NCOA7 (nuclear receptor coactivator 7)
- NIBAN2 (niban apoptosis regulator 2)
- ISY1 (ISY1 spliceosome associated protein)
- DNAJC15 (DnaJ heat shock protein family (Hsp40) member C15)
- TBC1D4 (TBC1 domain family member 4)
- TMEM74B (transmembrane protein 74B)
- C2CD4B (C2 calcium dependent domain containing 4B)
- SERTM1 (serine rich and transmembrane domain containing 1)
- ATP2A1 (ATPase sarcoplasmic/endoplasmic reticulum Ca2+ transporting 1)
- PANK4 (pantothenate kinase 4 (inactive))
- JOSD2 (Josephin domain containing 2)
- LAG3 (lymphocyte activating 3)
- CCDC178 (coiled-coil domain containing 178)
- TNFSF4 (TNF superfamily member 4)
- KCNJ2 (potassium inwardly rectifying channel subfamily J member 2)
- SLC16A8 (solute carrier family 16 member 8)
- RBM48 (RNA binding motif protein 48)
- SLC30A1 (solute carrier family 30 member 1)
- INSL3 (insulin like 3)
- CHRNA3 (cholinergic receptor nicotinic alpha 3 subunit)
- ATP2C2 (ATPase secretory pathway Ca2+ transporting 2)
- THSD7B (thrombospondin type 1 domain containing 7B)
- ARL5A (ARF like GTPase 5A)
- AKAP7 (A-kinase anchoring protein 7)
- IL18BP (interleukin 18 binding protein)
- P2RY11 (purinergic receptor P2Y11)
- HLTF (helicase like transcription factor)
- SCG3 (secretogranin III)
- MTA1 (metastasis associated 1)
- CEP43 (centrosomal protein 43)
- SGO2 (shugoshin 2)
- SYT4 (synaptotagmin 4)
- MED19 (mediator complex subunit 19)
- CNNM1 (cyclin and CBS domain divalent metal cation transport mediator 1)
- GALK2 (galactokinase 2)
- C2CD4D (C2 calcium dependent domain containing 4D)
- CASS4 (Cas scaffold protein family member 4)
- TGM2 (transglutaminase 2)
- CSRNP1 (cysteine and serine rich nuclear protein 1)
- KCNMB1 (potassium calcium-activated channel subfamily M regulatory beta subunit 1)
- REC114 (REC114 meiotic recombination protein)
- EP300 (EP300 lysine acetyltransferase)
- C18orf32 (chromosome 18 open reading frame 32)
- CENPS (centromere protein S)
- CCZ1 (CCZ1 vacuolar protein trafficking and biogenesis associated)
- NMRAL1 (NmrA like redox sensor 1)
- STAP2 (signal transducing adaptor family member 2)
- APH1A (aph-1A gamma-secretase subunit)
- PTPN21 (protein tyrosine phosphatase non-receptor type 21)
- FBXO46 (F-box protein 46)
- CHERP (calcium homeostasis endoplasmic reticulum protein)
- FKBP9 (FKBP prolyl isomerase 9)
- ADRM1 (ADRM1 26S proteasome ubiquitin receptor)
- EIF4EBP2 (eukaryotic translation initiation factor 4E binding protein 2)
- BTBD1 (BTB domain containing 1)
- XRCC1 (X-ray repair cross complementing 1)
- HFE (homeostatic iron regulator)
- PTPA (protein phosphatase 2 phosphatase activator)
- POM121 (POM121 transmembrane nucleoporin)
- MED1 (mediator complex subunit 1)
- ELP6 (elongator acetyltransferase complex subunit 6)
- GET3 (guided entry of tail-anchored proteins factor 3, ATPase)

Set: MIER3
mesoderm induction early response 1, family member 3.  (NCBI Entrez Gene Database, 166968)
